Organism: Homo sapiens
Source: CM4AI KOLF21J CRISPRi Gene Perturbation Atlas, Harmonizome

Up-regulated genes (222):
ABCG5, ACVR1C, ADAMTSL2, AGER, AKNAD1, AKR1C2, ALKBH1, ALOX5AP, ALOXE3, ANKRD53, AQP1, ARHGAP30, ARHGEF15, B3GALT1, B4GALNT2, BCLAF1, BDKRB2, BICD2, BSND, C10orf90, C17orf113, C1orf162, C4A, CACNA1S, CAMP,
CATIP, CATSPERD, CCDC152, CCDC17, CCDC177, CCR9, CD160, CD27, CD40LG, CD86, CDKN1A, CFHR3, CHCHD7, CHN2, CIAO3, CLCNKB, CLEC14A, CLEC4C, CLIC2, CLIP4, CXCR2, CYBB, CYP3A4, CYP4B1, DDX10,
DENND6B, DIRAS2, DNAI7, ELFN2, EMX2, EPOP, EVI2A, EXOC1L, F5, FAM110C, FAM209B, FBXL7, FBXW2, FER1L6, FGF18, FKBP11, GATA2, GBP6, GCSAM, GDF10, GGTA1, GJD4, GNA15, GOLGA6A, GOLGA6D,
GPR68, GRIN2B, GSTA1, GUCY2F, H1-8, HAPLN2, HBM, HGFAC, HTR2C, HTT, IGIP, IL16, IL40, INO80B, INTS7, IQCM, ISCU, KCNE1, KCNJ1, KCNN4, KDM1A, KRT15, KRT80, LEAP2, LGALS4,
LITAFD, LOC124904542, LOC124905976, LOC124906010, LPAR5, MB, MCRS1, MED13L, MR1, MRAS, MS4A6E, MSANTD1, MYH7, MYO10, MYZAP, NACA2, NALCN, NBPF8, NDP, NENF, NFE2, NKAPL, NPAP1, NPAS4, NPPA,
NUAK1, NUDT18, OASL, OCSTAMP, OR10AG1, OR56A3, OSBP2, PAGE4, PALMD, PAPOLB, PATE4, PAX5, PAX7, PBX3, PCDH10, PCDHA2, PDE6C, PDHA1, PDZD9, PGAP4, PIGZ, PITX2, PLA2G5, PLEKHG7, PLET1,
PLPP4, POLE, PRR15L, PRRT1B, PSG3, PTGFR, PVRIG, QRFP, RAD21L1, RAD51AP2, RASGRF1, RBBP4, RHBDD1, RHEX, RHOJ, RNF113B, ROPN1L, ROR2, S100A1, SEC31A, SHC2, SIGLEC10, SIGLEC11, SLC22A25, SLC25A17,
SLC38A8, SLC39A9, SLC4A1, SMAGP, SMIM45, SP6, SP9, SPINK13, SPX, STKLD1, STON1, SYNE3, TCP11, TEKT2, TEX13D, TEX52, TFF2, TFPI, TGM6, TLR10, TLR6, TMC8, TMEM132E, TMEM178B, TMEM218,
TMEM31, TMPO, TMPRSS11A, TNFSF15, TNS4, TOR1AIP2, TRPM1, TRPS1, TRPV2, UCP1, UNC13C, USP26, VWC2L, WDR62, WEE2, XCL1, ZAP70, ZBTB17, ZNF428, ZNF648, ZNF804A, ZNF835

Silenced gene: CERS5
